Organism: Homo sapiens
Source: Enrichr library LINCS L1000 Chem Pert
Set type: genes differentially expressed after treatment with a drug or compound
Resource: https://clue.io/

Up-regulated or higher (79):
HBB, NPAS2, HSPG2, TAF1D, ACBD3, EIF4ENIF1, NTRK2, DICER1, DDX31, MIA2, PRLR, NPFFR1, NOTCH2, ACOT9, CTBP2, EPS15, CLU, PVR, LOC145678, PPP6R1, PTPRC, ASAP2, MPP3, LAMP2, CCNB1,
LEPR, SERPINE1, RASA3, FBLN1, ARHGAP22, ADRA2A, ANAPC5, HACL2, RADX, ADCY9, NPM1, PKP3, CALU, SMC3, CASP1, NR2E3, SLC66A2, BBIP1, DDX28, PRAME, NPR2, KLK13, CEP68, GRM8, NPM3,
BAHCC1, TCFL5, CYP1A2, NOX4, ADARB1, ARHGAP28, ENSA, LMX1B, HUS1, RAB3GAP2, IDH2, CTNNA1, LAG3, IFNA14, ID4, INPP5D, ABCC3, ARHGAP19, APOA1, PPAN, UMPS, IFNW1, NOS2, ATP6V0E1, LETM1,
EPS8L2, HAX1, LMF2, TM4SF1

Down-regulated or lower (143):
NALF2 ASAH1 PHGDH INPP1 EEF1D CRYZ DLG1 NUP93 AOAH ATP2A3 DNAH3 PIK3R3 CD3G CCHCR1 BLOC1S1 WDR83OS TSPAN3 POP4 CHTOP CASP6 ARHGAP25 GALNT2 AGRP CDC16 CD7
FBRS ATP2C1 TLE1 DCBLD2 ZNF783 TRIB1 ASIC2 HOXD10 ARHGAP28 ASMT CNOT4 MNAT1 CCDC33 DNAI2 ABCA6 HIKESHI BABAM2 ANKRD36BP2 CYP1A1 IPO13 C1GALT1 CEP112 CDC25B TMCO1 BSPRY
FOXN1 KAT6A RAB3GAP1 DUS1L ARL4C CASP5 GYS1 CAPNS1 CD180 JADE2 CTSD CD4 GPR37L1 CA12 ARGLU1 DDX19A FN1 AOX1 CD8B EML3 TFDP1 MELK FLNB ATP6V1D CDC14B
ZNF79 HEG1 ANXA11 ASPN PPP1R14B GABARAP FLT1 ABCA5 TMEM97 CALM1 OPLAH DLAT BECN1 FAM114A2 GZMH ABI2 ARPC2 HAND2 CMKLR1 CXCR4 CROCC CYP4A11 CCDC40 FBXO11 ALDH4A1
ADM ARID5B SMNDC1 CACYBP DNAJB4 ARG2 UFM1 HESX1 ABLIM1 ACADL FUBP1 CENPC HSPH1 USP14 MAP2K5 HLA-DRA ZNHIT6 APOO CARMIL1 ADAM10 ZNHIT2 IGHM ANPEP ST6GAL1 TMEM230
FOXC2 ATN1 NNT SOX11 MRM2 DNAJA3 ZNF586 AIPL1 ATP9A PARP1 CIAO3 PPIL2 DBP APOC1 ALDOC CDK14 ARHGAP32 MYL9

Set: CPC011 MCF7 24H-idarubicin hcl-10.0
